Organism: Homo sapiens
Source: Enrichr library LINCS L1000 Chem Pert
Set type: genes differentially expressed after treatment with a drug or compound
Resource: https://clue.io/

Up-regulated or higher (86):
ACTL7A, ALDH18A1, ANAPC5, AP2B1, AP3S2, APOA1, APOE, ARID5B, ARIH1, ARMC6, ASF1B, ASPN, ATP5F1D, ATP5MG, AURKA, BEX4, BFSP2, BMP1, BOP1, CALHM2, CAPN9, CARD8, CBLB, CDK1, CDKN2D,
CERS4, CFLAR, CLDN7, CLDND1, CLEC10A, CLEC16A, CNOT1, CNPPD1, CRYZ, CTRL, CYP2A7, DDIT4, DDX28, DGCR6L, DNAH6, DPAGT1, DUSP3, DYNLL1, DYRK2, ENTPD4, EPB41L1, EPRS1, FERMT2, FOLH1, FOXC2,
GABRP, GGT1, GNPDA1, GRK6, GRM4, HEXB, HS3ST1, IGFBP1, IGHM, IL1B, ITCH, KDR, KIFBP, LYRM1, MLN, NOP14-AS1, NPY, NR1H2, PKIG, PTPRC, PTPRO, RAB3GAP2, RNMT, SATB1, SLC14A2,
SND1-IT1, SPAG7, STAC, SYK, TGFBR2, TIMP3, TNFRSF11B, TSC22D3, WASHC3, WSB1, XBP1

Down-regulated or lower (86):
EFHD1, FLNB, TIMM9, SNTB2, CTTN, CLK2, AMZ2, RAP2A, LINC00115, HGF, SMNDC1, VIPAS39, MSH6, HMGCR, DPP6, CAPN2, TENT4A, AKR7A3, ZNHIT6, TMEM242, BMP1, MRPL19, AKAP13, GART, CD24,
FUBP3, VCAN, DNAJB5, ATG12, JADE2, PLEKHH3, BATF, BAD, FKBP4, UBE3C, EFCAB14, NRCAM, CABIN1, DNAJC9, DSG2, CAPNS1, STXBP2, ACTN4, AMT, BMAL1, ZNF79, ATG4B, PGRMC1, CALML5, ITCH,
GABRQ, FN1, ACSL5, NPC1, SEC61A2, CCNH, BEND5, HMG20B, HMBS, ZMYM2, ITGB5, APOOL, SPTAN1, GBP1, AIF1, CR2, VPS72, DTNA, EIF2B2, NIPSNAP1, RBM6, DTNB, CSNK1G1, PTPRK, CDC42,
PMVK, FOXA2, ZBTB3, BUB1, ASAP3, PRKACA, CPNE1, ABHD2, PAICS, DRC4, INTS15

Gene set: CPC011 VCAP 24H-BRD-K37798499-10.0
